Set: CPC008 HEPG2 6H-vu0418939-2-10.0
Species: Homo sapiens
Database: Enrichr library LINCS L1000 Chem Pert
Set type: genes differentially expressed after treatment with a drug or compound
Resource: https://clue.io/

Up-regulated or higher (116):
- RBM15B (RNA binding motif protein 15B)
- ATP11A (ATPase phospholipid transporting 11A)
- CEP72 (centrosomal protein 72)
- CDH3 (cadherin 3)
- STIMATE (STIM activating enhancer)
- BEST2 (bestrophin 2)
- ACSBG1 (acyl-CoA synthetase bubblegum family member 1)
- BCLAF1 (BCL2 associated transcription factor 1)
- APOO (apolipoprotein O)
- ARID4A (AT-rich interaction domain 4A)
- ANGPTL2 (angiopoietin like 2)
- APEH (acylaminoacyl-peptide hydrolase)
- DYNLT1 (dynein light chain Tctex-type 1)
- GCAT (glycine C-acetyltransferase)
- CRADD (CARD and death domain containing adaptor protein)
- FLJ42627 (uncharacterized LOC645644)
- COQ8A (coenzyme Q8A)
- CDHR1 (cadherin related family member 1)
- TBXA2R (thromboxane A2 receptor)
- CYP51A1 (cytochrome P450 family 51 subfamily A member 1)
- PLCE1 (phospholipase C epsilon 1)
- AAK1 (AP2 associated kinase 1)
- RAC2 (Rac family small GTPase 2)
- HIGD1B (HIG1 hypoxia inducible domain family member 1B)
- ADH5 (alcohol dehydrogenase 5 (class III), chi polypeptide)
- UTP14A (UTP14A small subunit processome component)
- CTF1 (cardiotrophin 1)
- WASHC3 (WASH complex subunit 3)
- TANC2 (tetratricopeptide repeat, ankyrin repeat and coiled-coil containing 2)
- ASRGL1 (asparaginase and isoaspartyl peptidase 1)
- PPARG (peroxisome proliferator activated receptor gamma)
- PTK2B (protein tyrosine kinase 2 beta)
- ACTL8 (actin like 8)
- ACVR1 (activin A receptor type 1)
- SORBS3 (sorbin and SH3 domain containing 3)
- CDX1 (caudal type homeobox 1)
- CA4 (carbonic anhydrase 4)
- CPNE6 (copine 6)
- CCDC22 (CCC complex scaffolding subunit CCDC22)
- REEP5 (receptor accessory protein 5)
- FBXL12 (F-box and leucine rich repeat protein 12)
- GPC1 (glypican 1)
- GPR22 (G protein-coupled receptor 22)
- ELAVL1 (ELAV like RNA binding protein 1)
- ARHGAP22 (Rho GTPase activating protein 22)
- ANP32A (acidic nuclear phosphoprotein 32 family member A)
- ERLIN1 (ER lipid raft associated 1)
- TLCD3A (TLC domain containing 3A)
- SLC5A6 (solute carrier family 5 member 6)
- CLDN18 (claudin 18)
- CDC42EP1 (CDC42 effector protein 1)
- HEMK1 (HemK methyltransferase 1, mitochondrial release factors N(5)-glutamine)
- DKK3 (dickkopf Wnt signaling pathway inhibitor 3)
- FDFT1 (farnesyl-diphosphate farnesyltransferase 1)
- CBLB (Cbl proto-oncogene B)
- PAX4 (paired box 4)
- DNAH3 (dynein axonemal heavy chain 3)
- CEP76 (centrosomal protein 76)
- HDAC6 (histone deacetylase 6)
- ATP2C1 (ATPase secretory pathway Ca2+ transporting 1)
- GRN (granulin precursor)
- SIRT3 (sirtuin 3)
- ANGPT2 (angiopoietin 2)
- BPESC1 (blepharophimosis, epicanthus inversus and ptosis candidate 1)
- PKP3 (plakophilin 3)
- HIGD2A (HIG1 hypoxia inducible domain family member 2A)
- VWA7 (von Willebrand factor A domain containing 7)
- HSD17B11 (hydroxysteroid 17-beta dehydrogenase 11)
- ATP2B3 (ATPase plasma membrane Ca2+ transporting 3)
- CDC40 (cell division cycle 40)
- CENPN (centromere protein N)
- APBA1 (amyloid beta precursor protein binding family A member 1)
- NKAPD1 (NKAP domain containing 1)
- CCL25 (C-C motif chemokine ligand 25)
- CHRNA9 (cholinergic receptor nicotinic alpha 9 subunit)
- LEPR (leptin receptor)
- EPB41L2 (erythrocyte membrane protein band 4.1 like 2)
- CEP170 (centrosomal protein 170)
- SLC14A2 (solute carrier family 14 member 2)
- COLGALT2 (collagen beta(1-O)galactosyltransferase 2)
- ATP6AP2 (ATPase H+ transporting accessory protein 2)
- ABCA4 (ATP binding cassette subfamily A member 4)
- DNAI2 (dynein axonemal intermediate chain 2)
- PPP1R17 (protein phosphatase 1 regulatory subunit 17)
- ASMTL (acetylserotonin O-methyltransferase like)
- ITPR1 (inositol 1,4,5-trisphosphate receptor type 1)
- GTF2E2 (general transcription factor IIE subunit 2)
- AASS (aminoadipate-semialdehyde synthase)
- CEP57 (centrosomal protein 57)
- ARHGAP19 (Rho GTPase activating protein 19)
- FBXL6 (F-box and leucine rich repeat protein 6)
- ADCY2 (adenylate cyclase 2)
- EIF3M (eukaryotic translation initiation factor 3 subunit M)
- BRD4 (bromodomain containing 4)
- BIRC2 (baculoviral IAP repeat containing 2)
- HOMER2 (homer scaffold protein 2)
- FOXRED2 (FAD dependent oxidoreductase domain containing 2)
- MAIP1 (matrix AAA peptidase interacting protein 1)
- FGF5 (fibroblast growth factor 5)
- RHOV (ras homolog family member V)
- GTF2H3 (general transcription factor IIH subunit 3)
- URI1 (URI1 prefoldin like chaperone)
- GOLPH3L (golgi phosphoprotein 3 like)
- SH3BP5 (SH3 domain binding protein 5)
- RAP1GAP (RAP1 GTPase activating protein)
- TWF2 (twinfilin actin binding protein 2)
- CARMIL1 (capping protein regulator and myosin 1 linker 1)
- FAIM (Fas apoptotic inhibitory molecule)
- APOE (apolipoprotein E)
- JPT2 (Jupiter microtubule associated homolog 2)
- NUDT21 (nudix hydrolase 21)
- CPD (carboxypeptidase D)
- MVB12B (multivesicular body subunit 12B)
- ADAM17 (ADAM metallopeptidase domain 17)
- CASP6 (caspase 6)
- LAP3 (leucine aminopeptidase 3)

Down-regulated or lower (47):
ABCC3 ABCE1 AJAP1 ANKRD2 AP3S2 ASB1 BBS7 CALCRL CASQ2 CDC42BPA CDKL3 CENPC CHRNA5 CPOX CYLC1 DAXX DOCK9 DYNC2LI1 EID1 EML3 ENOPH1 EVA1B HFE HROB IGFBP1
LILRA2 LRP3 MTCL1 MYL9 NALF2 NENF NOL7 NRSN2 OXCT1 PDIA6 PHC1 PRUNE1 PSMD10 RARB RFPL2 RNPS1 YRDC ZNF451 ZNF821 ZNF83 ZNF862 ZNF91
